# NT5C

Organism: Homo sapiens
Source: Harmonizome dataset CM4AI KOLF21J CRISPRi Gene Perturbation Atlas
Set type: gene perturbation
Association: gene-gene perturbation associations by differential expression of gene A following perturbation of gene B
Measurement: gene expression by RNA-seq

5', 3'-nucleotidase, cytosolic. This gene encodes a nucleotidase that catalyzes the dephosphorylation of the 5' deoxyribonucleotides (dNTP) and 2'(3')-dNTP and ribonucleotides, but not 5' ribonucleotides. Of the different forms of nucleotidases characterized, this enzyme is unique in its preference for 5'-dNTP. It may be one of the enzymes involved in regulating the size of dNTP pools in cells. Alternatively spliced transcript variants have been found for this gene. [provided by RefSeq, Nov 2011] (NCBI Entrez Gene Database, 30833)

Increased expression (212):
SERPINA12, TRIM73, SLC39A5, OTUD6A, NRROS, CXCL1, POSTN, SFTPB, PTGER3, TNFSF18, SSTR5, GRIA2, BSND, SPATA31A6, DNASE1L3, CELA3B, DGAT2L6, DDN, HBA1, SIGLEC7, MAGED4, SPDYE11, MISP, FGF9, SMCO3,
FAM81B, R3HDML, PRG2, AMPD1, NEUROD1, CHRDL2, EMCN, PMCH, CYP4A22, RFX6, CRYGA, ATOH1, ATOH7, BMP5, ASGR2, CSNK2A3, TDO2, GPRC5A, ADGRE3, ACKR5, SMLR1, ADRB1, RDH8, TSPAN1, SPATA25,
SELL, ZNF705B, FAM228A, TCERG1L, GPR35, ROPN1L, SPMIP10, CIMAP2, FAM240A, CFAP97D1, SPDYE9, DIPK1C, PLAAT4, GBP6, ABCA9, OR7D2, CLEC6A, IFIT2, PTPRH, TAS2R30, SCARA5, TSSK4, GJA3, CD274, DNAJC5B,
CLDN9, EDAR, AMBN, IL16, GDF9, GPR85, MYOC, SEMA3G, SH3TC2, TMCO2, C3orf80, ZSCAN5B, MMP10, NKX6-1, KIAA1210, CCDC78, NPY2R, OR52K1, SRD5A2, APBB1IP, CDH19, SLC6A13, GOLGA8K, HPX, GCNT3,
CLRN2, GP2, NXNL1, PRKACG, ZNF132, EPGN, TTC16, EFCC1, MOS, PSG3, TSPAN19, NOBOX, UBA6, B4GALNT1, GPR150, ITGB2, LY96, SERPINB3, DDI1, CHRNA6, ASTL, KLK7, LAMB3, DRD5, ANKRD2,
ANKRD62, MZB1, LY6G6C, CFI, CHRM1, ONECUT3, CHRFAM7A, TEX35, LRRC24, VTCN1, KCNC2, ANGPTL5, ALOX5AP, CARNS1, PPP1R3A, ECE2, PARP15, EPHA5, C1orf146, DYNLRB1, TMEM116, LINC02762, LOXL3, USHBP1, SLFN5,
AHCTF1, CCDC43, FBRSL1, GFOD2, NGF, MAP7, APOO, TNN, NDUFAF8, SGPL1, ERN2, ACY1, DHX36, GPA33, SKA3, PDSS1, MACROH2A2, SLC35B1, ECSCR, PPP6R2, SP3, MSRB3, ABCA13, FOXP3, ZBED6,
ZDHHC7, STK24, XKR8, FHAD1, NF2, SPMIP8, SLX4IP, SMAD5, MR1, GPRC5D, KLK11, ZNF625, LRRC38, MARVELD3, FUNDC1, ZDHHC11, AASDH, CDON, METTL26, SERPINE3, CHAD, HACD1, MIDEAS, ILF3, SLC50A1,
NCOA6, CCDC134, PHACTR2, CAMLG, SPATA21, SIK2, GNB3, ZNF418, ZNF142, CHKB, RNH1, TFAP4

Decreased expression (119):
SPAAR, PCDH8, MOGAT3, SPINK13, TPPP, NMUR2, NWD1, NRSN1, POTEI, SLC7A4, PRR15L, ACSM1, B3GALT2, NDUFA7, TMEM272, CCK, NPIPB9, DPF3, GJA4, UPK3B, CYP2A13, PCDHB6, TOMM20L, TRIM77, SLC9C2,
RNF112, EGR2, SMIM17, LYPD5, TCAP, IP6K3, FCER1G, GPRC6A, CREG2, C11orf16, LAIR1, ZNF835, CFP, MTHFD1L, KCNG2, SPMIP4, DRG2, FUT8, OR2A7, CTSV, C19orf47, MITF, PLEKHG4B, SELENOK, ZNF513,
DIO2, NSUN6, WDR45, PIGW, IKBIP, PHACTR1, NELL1, GPR22, ILDR2, B3GNT9, CALCOCO2, FGF12, PXDNL, PARK7, PRDM5, CEP44, PNPO, ICE2, FHIP2A, SGTA, PEX10, NRAS, ST6GALNAC6, PCNX1, TTC27,
AHSP, CES3, NLRC3, ADCY4, SAXO5, SLC66A1, BCLAF1, C11orf96, BGN, LIPH, POMC, WNT3A, CNR1, SLC23A1, IQCC, TFAP2C, DOK3, DDT, ANKDD1A, ALYREF, LRIG2, METTL17, RFT1, HSPA1A, PDIA5,
LRRC57, LYRM4, HDAC3, EDA, SHPRH, GRID2, PAQR4, SYCE3, SYNDIG1L, TBX6, PHF1, FLII, ISCA1, MACC1, TRIM14, HIF3A, BANP, NPDC1, PPP1R1C
